MGS969 Murine age9wk gastroc DBD ARKO KO v WT E-MTAB-597
Mus musculus, Enrichr library SysMyo Muscle Gene Sets

Study: E-MTAB-597
Set type: genes differentially expressed in disease samples or models against controls
Resource: http://sys-myo.rhcloud.com/

Up-regulated or higher (66):
6720427I07Rik, A330023F24Rik, A930003A15Rik, Aebp1, Aldh1l2, Angptl2, Armcx4, Arrdc3, Atp1b2, Atp6v0e2, Bhlhb9, Casq2, Cd28, Cdkn1c, Chac1, Cish, Cited2, Col22a1, Ctnnbip1, Fap, Flvcr1, Frem2, Gadd45a, Gmpr, Gramd1b,
Grb10, H19, Hmgn5, Hnmt, Igf2, Kcnc4, Kcnu1, Kdelr1, Klhl40, Lpp, Lsm6, Mafb, Mlec, Mpv17, Mrtfa, Mybph, Myl3, Neu2, Npm3-ps1, Nrap, Peg3, Pgm2l1, Ppp1r1a, Ppp3ca, Prkag3,
Sel1l3, Shisa2, Socs3, Sparcl1, Sypl2, Sytl2, Tceal7, Tcp11l2, Tgfb2, Tlcd2, Tmem117, Tnnt1, Trib1, Tspan8, Zfp383, Zfp503
